Gene set: GSE216273,GSE216292 0 V 6 PALBOCICLIB HUMAN
Species: Homo sapiens
Database: Enrichr library RummaGEO DrugPerturbations 2025
Study: GSE216273, GSE216292
Set type: genes differentially expressed after treatment with a drug or compound
Resource: https://rummageo.com/

Up-regulated or higher (457):
ZNF697, NRCAM, CHMP1B, LMTK3, PLEKHM3, ZNF425, ASIC4, TAGLN3, WBP1, AK9, PARP6, FOXO3, PKMYT1, ABCG4, FBXL15, AGAP4, CNGA3, EIF4E3, GMIP, SPTAN1, DISP2, TNFRSF10C, YPEL5, VAT1, TOGARAM1,
LRATD2, ZNF334, DPP6, NCAM1, PIP4P2, PIGZ, CD59, ATP6V1H, TMEM63C, KIF5A, PRAF2, RPS6KL1, ZER1, CDK20, KIF3A, KDM5B, GLRX, CXXC5, MAP1LC3B, BRINP2, GABARAPL1, KLHL28, OGDHL, DNAAF9, LRP12,
PRKAR1A, EEF1A2, FRS3, JUP, MTSS1, ATOSA, MOAP1, TMEM245, ZNF211, MSANTD4, CLIP2, CAMSAP3, AJM1, MZF1, SULT4A1, CELF4, TP53INP2, SMKR1, BRSK1, PCDHGB1, UBE2Q2, CACNB1, KIFC2, VLDLR, RAB39B,
SLC39A7, PACS2, TRIM46, NCKAP5L, ATP6V0A1, ZBTB7B, PLXNA3, LMBRD1, SYT1, SLC35D2, TRIB2, C1RL, SCN3A, PLPPR2, LRRC73, SPOCK2, SLC38A7, STX12, RAB9B, KCNAB1, PRR29, KLC1, DDX25, SPACA9, TP53BP1,
KLHL7, CADPS, ZNF513, ELAPOR2, TTBK1, CRYBB2, PRKCZ, FAM8A1, SMIM29, CCNDBP1, KIAA0319L, BOK, ODAD4, EHD3, TAF9, PRKACB, KIAA0513, YIPF3, RIMBP2, ARL8A, GNG2, BTG1, EPHA6, IP6K2, DNASE1L1,
SLC25A23, SCN7A, SLC23A1, DGKK, SYNGR1, YIPF2, SYN1, CACNG7, AQP6, DPYSL4, FAM120B, TLCD3B, ARL6IP5, RAB5B, HSD11B1L, ATP6V1A, CLBA1, TRIM4, RHBDD2, CLSTN3, IFI27L2, STMN2, DUSP28, SLC26A11, DGKI,
ABCC10, SH3PXD2A, PIK3C3, ZNF555, PPIP5K1, MAPT, GAB2, ZNF641, PRKAR1B, SFXN3, PCMTD1, DEDD2, AQP2, IQCF3, ARL10, HID1, TRAPPC6B, LHFPL2, PGM2L1, PCSK1N, CA10, BBS12, MXD1, TMEM59, UCKL1,
SARAF, RRAGB, FKBP10, CNTN1, PCNX2, CEP170B, TSPAN7, TP53INP1, KCNT2, SOHLH1, SHFL, STX1B, ACTR1B, ZFTA, CXXC4, MIB1, CDS2, FBLL1, FYCO1, PSKH1, C14orf132, PINK1, SPMIP1, DCTN1, NCDN,
CYB5D2, ULK1, NACAD, KCTD13, CALCOCO1, GRIPAP1, PITPNM1, GCC2, ATRN, NOVA2, NAP1L5, PCDHA11, MYH7, KIF5C, ARMCX3, SCN3B, PPP2R5B, TDRP, CELF3, SRCIN1, MAN2A2, ZSWIM8, RAB40B, PNMA8A, RAB6B,
ORAI3, MGAT4B, SSTR3, ZNF324, PKIA, ZNF862, HSD17B1, REEP1, IGLON5, ATP6AP1, RUSF1, TOLLIP, CTTNBP2NL, TRIM36, MXD4, SLC6A15, GARNL3, CCDC188, SGCB, TMEM132A, TGFB1, RWDD2A, SAMD10, PIK3R1, STX1A,
SVOP, TECPR2, NATD1, ZBTB46, SLC75A1, SGPL1, SMIM18, ZNF512, B4GALNT4, SMPD1, GPR153, GDI1, GPR173, TSPYL2, ABAT, SGSM3, SEZ6L2, OPTN, ACAD8, CLEC14A, BSDC1, PEX26, RAB30, B3GNT8, VWDE,
NYAP1, CES3, ZKSCAN1, SRRM3, AGPAT4, PI4KA, CMIP, DEAF1, NOL4L, CSNK1D, SLC35A2, MAPK8IP3, REEP2, EMC10, TSC22D3, TMOD1, SALL2, NHLRC4, CCND1, DZIP3, MAP3K9, PCGF3, PREPL, SLC45A1, SPTBN4,
MACROD2, PLXNB3, FSD1L, ITFG1, SLC30A4, ZFAND3, AP3B2, PPAN-P2RY11, ZFHX2, C22orf23, AGRN, CHRFAM7A, USP11, LZTS3, CADM2, CPEB4, DNAJB9, TMEM130, DUSP8, PLEKHA1, INPP4A, MLLT11, DUSP3, FAM131B, TPRG1L,
TECPR1, CPE, ADCY6, SOX4, S100A2, TMEM63B, ULBP1, TSPYL1, TMEM25, NAPB, ZNF605, SYT5, RUNDC3A, TCEA2, PLSCR3, TTC3, CNST, KIFAP3, SPTBN2, UPK2, PIK3R2, IDUA, COPA, MTFR1L, ZSWIM4,
CACNA1H, RALGDS, IRF6, SYT12, DOP1A, PGC, CCDC106, IDS, SS18L1, MKRN1, NSMF, PCBP4, SCG5, MEGF8, PTPRH, SH2D3C, HBP1, MCF2L2, CD24, WDR47, STMN4, ZSCAN18, DAPK3, LPAR2, C19orf12,
MAPRE3, TACSTD2, ARRDC1, L1CAM, DGKQ, RSPH3, HMGCL, CPT1C, PEX19, METAP2, GRAMD1A, SYT3, SLC9A5, EVI5L, ACBD4, SERINC3, DTNA, BTBD17, OSBPL2, OTUD7A, HS6ST3, UNC5A, NRSN1, TOMM34, HERPUD1,
PLPPR3, ARSA, PRKCE, RENBP, TMEM150A, TUSC3, CLIP3, LMTK1, TMEM59L, TMEM108, DENND6B, PLEKHG5, SYP, PMEPA1, ACHE, VPS33B, ABCA7, PTPRN, CERS1, ABCA3, CPEB3, SERINC1, H3C7, ATP9A, KCNT1,
NISCH, PNMA6A, BLCAP, SHC2, ORMDL3, ADCY5, SCRT1, MARK4, SLC43A2, PICK1, LAPTM4A, DYRK1B, SPRED3, ZFYVE1, SCN2A, TERF2IP, VAT1L, CHPF, CCNG2, TFDP2, SNX32, CLN8, SMARCA2, C12orf76, LRSAM1,
NRG1, RUNDC3B, USP27X, CERS6, CACNA1B, MACO1, IPO13

Down-regulated or lower (1653):
AAAS, AATF, ABCB10, ABCB6, ABCD2, ABCE1, ABHD11, ABHD17C, ABT1, ACBD6, ACOT2, ACTL6A, ACYP1, ADA, ADAM9, ADAMTS3, ADGRA3, ADGRL2, ADH5, ADI1, ADNP2, ADPGK, ADRM1, AEN, AGPAT5,
AHCTF1, AHSA1, AIMP1, AK6, AKAP8, ALDH18A1, ALDH3A2, ALDH5A1, ALG3, ALG6, ALG9, ALKBH3, ALKBH8, ALMS1, ALYREF, AMMECR1, AMZ2, ANAPC1, ANAPC15, ANGPTL2, ANK3, ANKRD18B, ANKRD44, ANLN, ANP32A,
ANP32B, ANP32E, ANTXR1, ANXA5, AOX1, AP3B1, AP3S1, APEX2, API5, APPL1, ARF6, ARHGAP10, ARHGAP11A, ARHGAP19, ARHGAP33, ARHGAP42, ARHGEF10, ARHGEF39, ARID2, ARL4A, ARL5A, ARL5B, ARL6IP1, ARL6IP6, ARPC5,
ARPIN-AP3S2, ARTN, AS3MT, ASAP1, ASH2L, ASPH, ASPM, ASTE1, ASXL2, ATAD2, ATAD2B, ATAD5, ATF3, ATG16L1, ATIC, ATL2, ATP13A3, ATP23, ATP5F1B, ATP5F1C, ATP5MC2, ATP5MJ, ATP5PB, ATP5PD, ATP6V0A2,
ATRAID, ATXN7, AURKA, AURKB, B3GALNT2, B3GLCT, B4GALT1, B4GALT2, BAALC, BACC1, BAG2, BAG3, BANF1, BARD1, BAZ1A, BAZ1B, BCCIP, BCL7C, BCL9, BEND3, BIRC5, BLM, BLMH, BLOC1S1, BLTP3B,
BMS1, BORA, BPNT2, BRCA1, BRCA2, BRD1, BRD7, BRD9, BRIP1, BRIX1, BRMS1L, BTN3A3, BUB1, BUB1B, BUB3, BUD13, BZW2, C11orf58, C11orf98, C1orf174, C1R, C21orf58, C2CD3, C5, C8orf88,
CABLES2, CACYBP, CALML4, CALU, CAND1, CANT1, CAPN15, CAPRIN1, CARHSP1, CARNMT1, CASP8AP2, CBLN1, CBR3, CBX1, CBX3, CBX5, CCDC117, CCDC134, CCDC137, CCDC34, CCDC43, CCDC50, CCDC59, CCDC85B, CCHCR1,
CCNA2, CCNB1, CCNB2, CCNF, CCNI, CCNK, CCSAP, CCT4, CCT5, CCT6A, CCT8, CD2AP, CD320, CDC14A, CDC20, CDC25A, CDC25C, CDC27, CDC40, CDC42SE2, CDC6, CDCA2, CDCA3, CDCA4, CDCA5,
CDCA7, CDCA8, CDK1, CDK5RAP2, CDKN2C, CDT1, CEBPZ, CENPE, CENPF, CENPH, CENPI, CENPK, CENPL, CENPN, CENPO, CENPU, CEP131, CEP15, CEP152, CEP20, CEP250, CEP55, CEP70, CEP78, CEP83,
CFDP1, CFL2, CHAF1A, CHAMP1, CHCHD3, CHCHD4, CHEK1, CHERP, CHID1, CHML, CHPT1, CHRAC1, CHRM2, CHST14, CHTOP, CHUK, CHURC1-FNTB, CIAO2B, CIB1, CIP2A, CKAP2, CKAP2L, CKAP5, CLN6, CLPP,
CLSPN, CMC2, CMC4, CNDP2, CNN2, CNOT1, CNOT6, CNOT7, CNOT9, CNPY3, CNRIP1, CNTLN, CNTNAP2, CNTRL, CNTROB, COA1, COA3, COA6, COA7, COG4, COIL, COMMD4, COMMD8, COPS3, COPS6,
COQ3, COQ7, COX6B1, COX8A, CPSF2, CPSF3, CPSF4, CPSF6, CPSF7, CRABP1, CREB1, CRISPLD2, CRLF3, CRTAP, CRYGD, CS, CSDE1, CSPG4, CSPP1, CSRP2, CSTF2, CTCF, CTDSPL2, CTNNAL1, CTNNBL1,
CTU2, CUL1, CUL2, CUL3, CWC22, CWC25, CWC27, CYB5R5, DAG1, DAND5, DARS1, DARS2, DAZAP1, DBF4, DBF4B, DBR1, DCAF1, DCK, DCLRE1A, DCLRE1B, DCPH1, DCPS, DCTN3, DDI2, DDIAS,
DDOST, DDX10, DDX11, DDX23, DDX39A, DDX3X, DDX46, DDX47, DDX51, DDX52, DDX54, DDX55, DDX56, DDX59, DEF6, DEK, DENND10, DENND11, DENND6A, DEPDC1, DEPDC1B, DEPDC7, DERPC, DESI2, DHDDS,
DHFR, DHODH, DHPS, DHRS13, DHTKD1, DHX15, DHX29, DHX37, DHX38, DHX9, DIABLO, DIMT1, DIPK2A, DIS3L, DLAT, DNA2, DNAAF5, DNAJC11, DNAJC2, DNAJC21, DNAJC5, DNAJC7, DNAJC9, DNMT1, DNMT3B,
DNTTIP1, DNTTIP2, DOHH, DOLPP1, DONSON, DOT1L, DPEP2, DPEP3, DPH2, DPM1, DPP9, DPY19L1, DPY19L4, DROSHA, DSCC1, DSN1, DTL, DTYMK, DUS3L, DUSP7, DUT, DYNC2I2, DYRK2, DZIP1L, EARS2,
EBNA1BP2, ECHDC1, ECM1, ECT2, EDIL3, EEA1, EEF1AKMT2, EEF1AKMT4, EEF2KMT, EEFSEC, EFNA5, EHMT1, EI24, EIF1AD, EIF2AK2, EIF2AK4, EIF2S1, EIF3I, EIF3J, EIF4A1, EIF4A3, EIF4E, EIF4E2, EIF4EBP2, EIF4H,
EIF5, EIF5A2, ELAC2, ELF2, ELK4, ELOA, ELP5, EML1, EMP2, ENAH, ENDOG, ERAL1, ERBIN, ERCC6L, ERH, ERI1, ERLIN1, ESCO2, ESD, ESF1, ETS1, EXO1, EXOSC1, EXOSC10, EXOSC2,
EXOSC3, EXOSC5, EXOSC8, EXOSC9, EZH2, FABP5, FAIM, FAM133B, FAM161A, FAM168B, FAM20B, FAM76A, FANCA, FANCB, FANCC, FANCD2, FANCE, FANCG, FANCI, FANCL, FBL, FBXO45, FBXO5, FCF1, FEM1C,
FEN1, FERMT2, FGD6, FIGNL1, FIRRM, FKBP4, FKBP5, FKBP9, FLT1, FLT4, FMR1, FN3KRP, FOXJ2, FOXM1, FOXN2, FOXP4, FREM1, FTH1, FTSJ3, FUBP1, FUBP3, FUS, FXN, G2E3, G3BP1,
GABPA, GABPB1, GABRA4, GADD45GIP1, GALC, GANAB, GAPDH, GAR1, GART, GAS1, GAS2L1, GATB, GCAT, GCDH, GCFC2, GCLM, GDI2, GEMIN4, GEMIN5, GEN1, GFOD1, GGA2, GINS1, GINS2, GINS3,
GINS4, GJD3, GK5, GLE1, GLI2, GLO1, GLRX2, GLRX3, GLUL, GLYAT, GMNN, GMPS, GNB4, GNG12, GNL2, GNPAT, GNPNAT1, GOLIM4, GPATCH4, GPCPD1, GPD2, GPN1, GPN3, GPNMB, GPR135,
GPR180, GRWD1, GSR, GTF2F2, GTF2H2, GTF2H2C_2, GTF3C2, GTF3C5, GTF3C6, GTPBP3, GTSE1, GUCD1, GUSB, H2AX, H2AZ1, H2AZ2, HACD2, HADH, HAPLN1, HAS2, HASPIN, HAT1, HAUS1, HAUS2, HAUS4,
HAUS5, HAUS6, HAUS7, HAUS8, HAX1, HCFC1, HDAC2, HDAC9, HDGF, HEATR1, HEG1, HELLS, HEMK2, HHEX, HINT1, HIRIP3, HJURP, HLX, HMGA1, HMGB1, HMGB2, HMGB3, HMGN1, HMGN2, HMGN5,
HMGXB4, HMMR, HNRNPA2B1, HNRNPA3, HNRNPAB, HNRNPD, HNRNPF, HNRNPH1, HNRNPH3, HNRNPK, HNRNPL, HNRNPM, HNRNPR, HNRNPU, HNRNPUL1, HNRNPUL2, HOMER2, HOOK3, HP1BP3, HPDL, HPS3, HSD17B11, HSDL2, HSPA2, HSPA8,
HSPG2, HTR3B, HYCC1, IARS2, ICE2, ICOSLG, IDE, IDH2, IFI16, IFRD2, IKBKB, ILF2, ILF3, ILKAP, IMPDH1, INCENP, ING1, ING3, INO80, INPP5F, INTS13, INTS14, INTS4, INTS6, INTS7,
IPO11, IPO4, IPO5, IPO7, IRX5, ISOC1, ISY1-RAB43, ITCH, ITGB1BP1, ITGB3BP, ITPRIPL1, JMJD8, KANK2, KANSL1, KARS1, KATNBL1, KCNK10, KCTD20, KCTD3, KCTD9, KDM1B, KDM2B, KGD4, KHSRP, KIF11,
KIF14, KIF15, KIF18A, KIF20B, KIF22, KIF23, KIF2C, KIF4A, KIF5B, KIFC1, KMT5A, KNOP1, KNSTRN, KNTC1, KPNA1, KPNB1, KRI1, KRIT1, KRR1, L2HGDH, L3MBTL2, LACTB2, LARP4, LARP4B, LAS1L,
LBR, LCLAT1, LDHA, LEMD3, LGR5, LIMD1, LIN52, LIN9, LIX1L, LLPH, LMAN2, LMF2, LMNA, LMNB1, LMNB2, LMO2, LOC112694756, LONP1, LRIG3, LRP11, LRR1, LRRC58, LRRC59, LSM12, LSM14A,
LSM2, LSM3, LSM6, LTV1, LUC7L2, LYAR, MAD2L1, MAD2L2, MAGOHB, MAIP1, MALSU1, MALT1, MAML1, MAN2A1, MANEA, MAP3K20, MAP3K4, MAP7D3, MAPK1, MAPK9, MASTL, MAT2B, MATR3, MBD4, MBNL1,
MCM10, MCM3, MCM3AP, MCM4, MCM6, MCM7, MCM8, MCMBP, MCPH1, MCRS1, MDC1, MDK, MEA1, MED14, MED27, MED4, MEMO1, MESD, METAP1, METTL1, METTL13, METTL16, METTL17, METTL2B, MFHAS1,
MFN2, MGME1, MICAL2, MICOS10-NBL1, MICU2, MIS12, MIS18A, MIS18BP1, MIX23, MLEC, MLKL, MMP16, MMS22L, MND1, MOB1A, MPC1, MPHOSPH9, MRC1, MRE11, MRGBP, MRI1, MRM1, MRM2, MRPL11, MRPL12,
MRPL18, MRPL20, MRPL21, MRPL24, MRPL3, MRPL38, MRPL41, MRPL43, MRPL48, MRPL49, MRPL51, MRPL52, MRPL54, MRPL55, MRPL58, MRPL9, MRPS10, MRPS15, MRPS17, MRPS18C, MRPS2, MRPS24, MRPS26, MRPS27, MRPS34,
MRPS35, MRTO4, MSANTD3, MSH5, MSH6, MSRB1, MT2A, MTBP, MTCL2, MTDH, MTERF3, MTFP1, MTHFD1, MTHFD1L, MTHFD2, MTIF2, MTMR12, MTMR2, MTMR4, MTR, MTX3, MXD3, MYB, MYH9, MYO19,
MZT1, NAA15, NAA16, NAA38, NAA50, NABP2, NACC2, NAF1, NAMPT, NANP, NASP, NAT10, NBPF10, NBPF8, NCAPD2, NCAPD3, NCAPG, NCAPH, NCAPH2, NCBP1, NCR3LG1, NDC1, NDC80, NDE1, NDUFA6,
NDUFAF4, NDUFB10, NDUFB3, NDUFB6, NDUFB7, NDUFC1, NDUFS4, NEDD1, NEIL3, NEK2, NEK3, NEK4, NEK7, NELFB, NELFCD, NELFE, NEMP1, NF2, NFATC2IP, NFATC3, NFYB, NGDN, NHEJ1, NHLRC2, NHP2,
NIF3L1, NIP7, NIPSNAP2, NLE1, NLN, NOC2L, NOC3L, NOC4L, NOL10, NOL11, NOL12, NOL6, NOL7, NOM1, NOP14, NOP2, NOP56, NOP58, NOP9, NPM1, NPR1, NPR2, NPTX2, NQO1, NQO2,
NR2C2AP, NR2F2, NRAS, NRDC, NRF1, NRIP1, NRP2, NSD2, NSFL1C, NSMCE1, NSRP1, NSUN2, NT5C, NT5C3A, NT5DC1, NT5DC3, NTAQ1, NTHL1, NTMT1, NUBP2, NUCKS1, NUDCD2, NUDT1, NUDT15, NUDT21,
NUDT4, NUDT5, NUF2, NUFIP1, NUP107, NUP153, NUP155, NUP160, NUP188, NUP205, NUP214, NUP35, NUP37, NUP43, NUP50, NUP54, NUP58, NUP85, NUP93, NUP98, NUS1, NXPH2, NXT1, NXT2, OAS1,
OAS3, OBI1, ODF2, OIP5, ORC6, OSBPL11, OSGEPL1, OSTC, OTUD3, OTULIN, PA2G4, PABIR2, PACSIN3, PAF1, PAICS, PALM3, PALMD, PALS1, PAPOLA, PARL, PARN, PARP1, PARP16, PARP2, PATL1,
PAX5, PAXIP1, PAXX, PBK, PCBP1, PCDH18, PCDH7, PCDHB11, PCGF6, PCLAF, PCM1, PCNA, PCNP, PDCD5, PDCD6IP, PDCL3, PDE12, PDIA4, PDK3, PDLIM3, PDS5A, PDSS2, PECR, PEG10, PELP1,
PEMT, PER2, PES1, PET117, PFKL, PFKP, PGAM4, PGM2, PHB1, PHF10, PHF3, PHF5A, PHGDH, PHLPP2, PHTF2, PI4K2B, PIF1, PIGO, PIGU, PIGW, PIK3CB, PIK3R4, PIMREG, PINX1, PITPNM2,
PKN2, PKN3, PKP4, PLCXD1, PLEKHF2, PLK1, PLK4, PLOD1, PLS3, PLXND1, PM20D2, PMEPA1, PMF1-BGLAP, PNPT1, PNRC2, POFUT1, POGK, POGLUT3, POLA1, POLA2, POLD2, POLD3, POLE, POLE2, POLE3,
POLE4, POLH, POLR1A, POLR1F, POLR1G, POLR2D, POLR2E, POLR2J, POLR3C, POLR3F, POLR3G, POLR3K, POM121, POM121C, POP5, POTEF, PPARGC1B, PPHLN1, PPIA, PPIE, PPIL1, PPIL2, PPIL3, PPM1F, PPP1CA,
PPP1CC, PPP2R1B, PPP2R2B, PPP2R5A, PPP2R5D, PPP4R3A, PPP4R3B, PPP6R3, PPRC1, PPWD1, PRDM5, PRDX1, PRDX3, PRDX4, PRDX5, PRELID1, PRELID2, PRIM1, PRIM2, PRKCA, PRKD2, PRKD3, PRMT3, PRMT5, PRP4K,
PRPF19, PRPF3, PRPF38A, PRPF38B, PRPF4, PRPF40A, PRPF8, PRPS1L1, PRPS2, PRR11, PRRX2, PSMA1, PSMA3, PSMB2, PSMB4, PSMB6, PSMC1, PSMC2, PSMC3, PSMC3IP, PSMC5, PSMC6, PSMD11, PSMD3, PSMD4,
PSME2, PSMG2, PSRC1, PTBP1, PTDSS1, PTGES3, PTMA, PTP4A2, PTPN13, PTPRA, PTS, PTTG1, PUF60, PUM2, PUM3, PUS1, PUS7, PWP1, PWP2, PXMP2, QKI, QRSL1, QSER1, R3HDM1, RAB11FIP1,
RAB28, RAB33B, RACGAP1, RAD21, RAD23A, RAD51AP1, RAD51C, RAD54L, RAD9A, RAN, RANBP1, RANBP3, RANGRF, RASA2, RASL12, RAVER1, RBBP4, RBBP6, RBBP7, RBBP8, RBFA, RBL1, RBM14-RBM4, RBM15, RBM17,
RBM23, RBM26, RBM28, RBM3, RBM42, RCC2, RECQL4, RFC2, RFC4, RFC5, RFWD3, RFX2, RHBDF2, RHBDL3, RHNO1, RIDA, RIMOC1, RINT1, RLF, RMI1, RNASE7, RNASEH2A, RNASEH2B, RNASEH2C, RNF115,
RNF138, RNF168, RNF169, RNF20, RNF26, RNF40, RNF8, RNPS1, RO60, ROBO1, ROCK2, RPAP1, RPF2, RPL21, RPL26L1, RPP30, RPRD1A, RPS6KA4, RPS6KB2, RPUSD2, RRM1, RRM2B, RRP15, RRP1B, RRP7A,
RRP9, RSBN1L, RTEL1, RUMY1, RUMY2, RUMY3, RUMY4, S100A10, SAAL1, SACK1D, SAFB, SAP30, SART1, SART3, SAV1, SAXO6, SCAF11, SCAF4, SCAMP3, SCARA3, SCLY, SCML1, SCML2, SDC1, SDC2,
SDC4, SDHB, SDHD, SEC63, SECISBP2, SECTM1, SEMA3D, SENP1, SEPHS1, SEPTIN10, SEPTIN11, SEPTIN7, SERBP1, SERP1, SERTAD2, SET, SETD1A, SETD7, SF1, SF3A1, SF3A3, SF3B1, SF3B2, SF3B3, SF3B4,
SFR1, SFXN4, SGO1, SGO2, SH3GL1, SH3PXD2B, SHCBP1, SHLD2, SHMT1, SHPK, SIN3A, SIRPA, SIRT1, SIVA1, SKA1, SKA2, SKA3, SKIDA1, SLBP, SLC10A7, SLC16A1, SLC19A1, SLC19A2, SLC25A12, SLC25A15,
SLC25A21, SLC25A28, SLC25A30, SLC25A32, SLC25A40, SLC25A5, SLC2A4RG, SLC30A1, SLC35B4, SLC35D1, SLC36A4, SLC3A2, SLC4A1AP, SLC5A6, SLC71A1, SLC71A2, SLC7A5, SLC8A1, SLF2, SLITRK5, SLK, SLX4, SMAD4, SMARCA5, SMARCD1,
SMC1A, SMC3, SMC4, SMC5, SMC6, SMIM10, SMIM15, SMN1, SMOX, SMPD4, SMU1, SMYD5, SNAP23, SND1, SNRNP200, SNRNP25, SNRNP48, SNRPA, SNRPB, SNRPC, SNRPE, SNW1, SNX25, SNX5, SNX9,
SOAT1, SORBS3, SOSTDC1, SOWAHC, SOX11, SP3, SPAG5, SPATS2L, SPC24, SPDL1, SPICE1, SPIDR, SPIN4, SPOPL, SPOUT1, SPPL2A, SRFBP1, SRGAP2, SRGAP2B, SRGAP2C, SRP68, SRP9, SRPK1, SRPRA, SRRM1,
SRRT, SRSF1, SRSF10, SRSF2, SS18, SSBP1, SSNA1, SSRP1, ST3GAL4, STAG2, STAMBP, STARD7, STAT5B, STAU1, STIL, STK24, STK39, STMN1, STOX1, STRN, STT3A, STT3B, STX2, SUCLG2, SUGT1,
SUMO2, SUPT16H, SUV39H1, SUV39H2, SUZ12, SYNCRIP, SYPL1, TACC3, TACO1, TADA2A, TAF1B, TAF4, TAF5, TAF6, TAF9B, TARDBP, TARS3, TASOR2, TBC1D1, TBC1D31, TBCA, TBCB, TBCCD1, TBL3, TCEA1,
TCERG1, TCF12, TCF19, TCHP, TCOF1, TCP1, TCTN3, TDP2, TEAD2, TEDC2, TEF, TENT5A, TET1, TEX10, TEX15, TFAM, TFAP4, TFDP1, TFRC, THAP12, THOC1, THOC6, THUMPD2, THUMPD3, TIAL1,
TICRR, TIMELESS, TIMM10, TIMM13, TIMM21, TIMM23, TIMM44, TIMP1, TIPIN, TJP2, TMEM109, TMEM11, TMEM126A, TMEM131L, TMEM138, TMEM200A, TMEM209, TMEM258, TMEM38B, TMEM70, TMOD3, TMPO, TMX1, TNFAIP8, TNFAIP8L2-SCNM1,
TNFRSF10A, TNPO3, TOE1, TOMM22, TOMM6, TOP2A, TOP3A, TOPBP1, TOR1AIP1, TOR2A, TOR3A, TP53, TP53BP2, TP53RK, TPI1, TPX2, TRAM2, TRAPPC2L, TRDMT1, TRIL, TRIM14, TRIM47, TRIM59, TRMO, TRMU,
TROAP, TRPA1, TRPM7, TSLIG3A, TSLIG3B, TSPAN14, TSR1, TTC27, TTC4, TTF1, TTF2, TTI1, TTK, TTLL10, TTLL12, TUBA1B, TUBB, TUBB4B, TUBB6, TUBGCP3, TULP3, TWF1, TXNDC5, TYW3, U2AF1,
U2AF2, UBA2, UBA3, UBA6, UBE2D3, UBE2T, UBE2V2, UBE3A, UBL4A, UBP1, UBR7, UBTF, UCK1, UFD1, UFL1, UGDH, UGGT2, UNG, UQCC3, UQCR10, UQCRFS1, UQCRH, URB2, USP1, USP13,
USP18, USP21, USP28, USP37, USP39, USP54, USP6NL, USP7, UTP11, UTP14A, UTP15, UTP18, UTP20, UTP4, UXT, VAC14, VANGL1, VAPA, VCL, VDAC3, VIRMA, VOPP1, VPS26A, VPS29, VPS33A,
VPS35, VSIG10, WAPL, WASF2, WDFY2, WDHD1, WDR1, WDR36, WDR4, WDR43, WDR5, WDR62, WDR75, WDR89, XPO1, XPO7, XRCC2, XRCC3, XRCC5, ZBTB24, ZC3H15, ZC3H18, ZC3H3, ZC3HC1, ZCCHC10,
ZCCHC8, ZCRB1, ZDHHC20, ZDHHC6, ZFP64, ZFYVE16, ZHX1, ZMAT2, ZNF142, ZNF143, ZNF146, ZNF202, ZNF207, ZNF22, ZNF28, ZNF367, ZNF507, ZNF511, ZNF569, ZNF700, ZNF718, ZNF804A, ZNF83, ZNF850, ZNG1C,
ZPR1, ZRANB2, ZWINT
